RAF1 OE human GSE3542 sample 193
Homo sapiens, Enrichr library Gene Perturbations from GEO

Study: GSE3542
Set type: genes differentially expressed after knockdown, knockout, mutation or overexpression of the named gene
Resource: http://www.ncbi.nlm.nih.gov/geo/

Up-regulated or higher (316):
PLS3, ACTN1, TP53I3, GCLM, PTGER4, HSD3B1, PDLIM1, RIGI, ACSF2, PRSS16, NQO1, OSBPL1A, PHYH, PARVA, RSAD2, PJA2, PYGL, PFKP, RGS2, PGCKA1, ECI2, CLDN1, HERPUD1, GABBR2, CRYBG3,
NPC2, DUSP4, PER3, CD2AP, GRAMD2B, B4GALT4, GM2A, MPPE1, KCTD12, MAFF, CRYZ, ABCC4, CAPN6, LAIR2, TXNDC15, GRB10, ANXA1, ACSL4, RAP1GAP2, MAN2A1, MTMR2, IDI1, TNFAIP8, IMPA2, SDCBP,
PTS, ACOX1, MAP3K5, S100P, CYP1B1, EPAS1, GNAI1, FNDC3B, ACYP1, GALNT1, AQP3, KHDRBS3, TNNT1, PLBD1, TMEM243, NFE2L3, MORC4, CYRIA, INPP4A, ST6GALNAC2, RRAS2, ABCG2, SAT1, KCNN4, ZNF331,
PTPN4, MCUB, NEDD4, SGPP1, DSC2, ANKMY2, RASA1, SLC31A2, S100A10, VTCN1, ACADVL, B3GNT3, SCHIP1, NMU, CREB3L2, ITGB6, UGT8, CYB5R1, CLMN, NDC80, QPRT, LDHB, RAB15, XYLT1, TOP6BL,
ERVMER34-1, TRIT1, BPGM, TSC22D1, CERK, HSPA2, HERC5, TEAD1, STAM, PRPH, GLRX, MYCL, S100A9, CAPRIN2, LIMA1, CDK18, NMI, ID3, GNE, VGLL1, L1CAM, CTSH, FAM13A, KLF6, LAMC1,
PEG10, CRTC3, MUC1, DHTKD1, S100A8, C1GALT1, INHA, C1orf115, SEPTIN8, AHNAK, TMSB15B, FEZ2, GJA5, SPATS2L, LRP5, AP5M1, NUAK2, TRGC2, CAST, ANKRD6, ENO3, TFPI2, GAREM1, VGLL3, ARHGEF3,
PEPD, IGFBP3, HSPA14, DONSON, SMAGP, EGFR, FBXO3, TNS3, OPTN, UPK2, UPP1, MCM10, CEBPD, SOCS2, TAC3, TAP1, ACSL1, PXDC1, S100A6, HPGD, ALPP, CIB1, YPEL5, BEX3, FADS1,
HEG1, SNX7, SNX24, CHMP1B, CD44, TYMS, TBC1D2, NAV2, SGCE, ALAS1, CSGALNACT1, ECH1, SCG2, NR4A3, MSX2, AP3S1, TSPAN12, HBEGF, FCHSD2, B2M, SWAP70, SMPDL3A, MAN1C1, CTPS1, ABCC3,
MICAL2, TXNRD1, C3orf52, ME2, BACE2, CCR1, IQGAP1, PRPS1, SASH1, NUAK1, SLC2A6, FN1, NTAN1, KLHL7, TNFRSF21, STBD1, PSMA1, SCARA3, TCP11L1, CGA, CDC42EP3, LIPA, GLYR1, LBR, PRKCH,
DHRS1, APOBEC3B, PTER, IDH1, FSD1, ASPH, BLNK, EXO1, SHFL, CCND3, MYO18A, C2orf72, TRIM16, TLE2, CDKN3, REXO2, NPL, FGF1, GALNT12, RBMS1, HACD1, GPR37, KLF11, CRISPLD2, DBNDD2,
ENPEP, CAPN2, SYNE2, MPZL2, NHEJ1, TCIM, SH3YL1, GMNN, RHOBTB1, FYN, CORO1A, FABP5, ATOX1, SEPTIN6, DSG2, SPRR3, ANXA4, HSD17B11, TARP, SLC25A46, DECR1, RNF128, PKD2, CEP70, VTN,
CABYR, MAN1A1, SEPTIN10, CRIM1, P3H2, TES, DHRS2, PGM1, COTL1, LGALS1, QPCT, DUSP1, EHF, KAT2B, STS, MTMR11, PDE8A, RNF144A, SCCPDH, PLPP3, FERMT2, MGST3, PSMB9, PPARG, RASL11B,
MALT1, RPS6KA5, BZW2, PDLIM2, SERPINI1, DCLRE1C, PSMB10, MTARC1, GALNT6, CAMK2N1, ENC1, RCAN1, ANGPTL4, ITGA6, JAM2, OPN3

Down-regulated or lower (284):
ABAT, ABCA12, ABLIM1, ACKR3, ACSL3, ADGRG1, ADIPOR2, ADIRF, ADO, AGA, AGR2, AK4, ALCAM, AMIGO2, ANOS1, AOPEP, APBB2, AREG, ARNT2, ASCL1, ASS1, ATP8A2, AUTS2, B3GALNT1, BAG3,
BAMBI, BBIP1, BCAS3, BCL2, BMERB1, BMI1, BNIP3, BRD3OS, BSCL2, BTBD3, BTG1, BTG3, BUB3, CA12, CALB2, CALCR, CASK, CAV1, CBFA2T3, CCDC170, CCDC22, CCDC6, CCN5, CCND1, CD302,
CDV3, CELSR2, CEMIP2, CHST15, CLIC3, COL9A3, CPE, CRABP1, CRNKL1, CRYBG1, CSTA, CTNNAL1, CXCL12, CYBA, DCPH1, DDIT4, DDX21, DHX9, DKK1, DLC1, DLG5, DNAJC12, DNAJC15, DYNLT3, EFEMP1,
EFNB2, EGR3, EIF2S3, ELAPOR1, ELOVL2, ENAH, EPB41L2, FAM216A, FANCF, FOXA1, FRAT2, FTL, FTO, FUT8, GALC, GALNT7, GAPVD1, GATA6, GDAP1, GEM, GFRA1, GHR, GPATCH2, GPC4, GPC5,
GPER1, GRB14, GREB1, GTF2I, GULP1, HDGFL3, HLA-DRB1, HLA-DRB5, HSPA4L, HSPB8, ID1, ID2, IER3, IFI27, IFNGR2, IFT57, IGF1R, IGFBP2, IGFBP4, IL24, INPP4B, INPP5F, IRS1, IRX5, IVNS1ABP,
JAK2, JMJD1C, KCTD3, KIAA0232, KIF16B, KIF5C, KITLG, KRT19, KYNU, LAPTM4B, LIN7C, LINC00623, LPGAT1, LRIG1, MACF1, MAFB, MAGED1, MDK, MED13L, MEGF9, MGP, MID1IP1, MINPP1, MLPH, MPDZ,
MPZL1, MRPL42, MRPS2, MSMB, MTDH, MXI1, MYB, MYBL1, MYC, MYLK, MYO10, MYO1B, NEDD4L, NETO2, NHERF1, NINJ1, NMD3, NPY1R, NRBF2, NRP1, NUPR1, OSR2, OSTM1, PALLD, PAPSS2,
PCP4, PDCD4, PDGFRL, PDZK1, PGR, PKP4, PLCB4, PLEKHF2, PLK2, PLOD2, PLS1, PMAIP1, PMP22, POLE3, PPDPF, PPM1E, PPP1R3C, PREPL, PRKD3, PRSS23, PSAT1, PTBP2, PTGES, PTP4A1, PTPRG,
PTPRK, PXDN, RAP2C, RAPGEFL1, RASGRP1, RBBP8, RET, RHOB, RHOBTB3, RND3, ROBO1, RRN3, RRN3P2, RXYLT1, S100A14, SACS, SCUBE2, SDC2, SELENBP1, SEMA3C, SEMA4C, SERPINA3, SGCG, SGK3, SH3BGRL,
SHROOM2, SIDT1, SLC12A7, SLC19A2, SLC1A1, SLC24A3, SLC27A2, SLC39A6, SLC39A8, SLC3A2, SLC6A14, SLC7A2, SLC7A5, SMAD7, SOX3, SOX4, SOX9, SPANXB1, SPIN1, SPOUT1, STC1, STC2, SYTL2, TACC2, TBC1D16,
TCN1, TFF1, TFF3, TFPI, TGIF2, THADA, THBS1, TIMP1, TM4SF1, TMEM135, TMEM164, TMEM268, TMPRSS3, TPD52L1, TRPS1, TSKU, TSPAN3, TSPAN4, TSPAN5, TSPYL5, UBA1, UBA5, UBL3, UGCG, UGDH,
VAV3, WASF3, WWP1, XBP1, XK, ZBTB10, ZBTB6, ZHX2, ZNF32
